Organism: Homo sapiens
Source: Enrichr library LINCS L1000 Chem Pert
Set type: genes differentially expressed after treatment with a drug or compound
Resource: https://clue.io/

Up-regulated or higher (83):
- EPOR (erythropoietin receptor)
- FNBP1 (formin binding protein 1)
- CLN3 (CLN3 lysosomal/endosomal transmembrane protein, battenin)
- ANXA2P2 (annexin A2 pseudogene 2)
- CCR3 (C-C motif chemokine receptor 3)
- SLC27A3 (solute carrier family 27 member 3)
- DTL (denticleless E3 ubiquitin protein ligase adapter)
- BCL2L10 (BCL2 like 10)
- BSPRY (B-box and SPRY domain containing)
- PRPF18 (pre-mRNA processing factor 18)
- TMEM231 (transmembrane protein 231)
- POLD4 (DNA polymerase delta 4, accessory subunit)
- ATAD2 (ATPase family AAA domain containing 2)
- CLDN7 (claudin 7)
- SH3BP5 (SH3 domain binding protein 5)
- AMT (aminomethyltransferase)
- CLEC16A (C-type lectin domain containing 16A)
- AASS (aminoadipate-semialdehyde synthase)
- C6orf62 (chromosome 6 open reading frame 62)
- ASRGL1 (asparaginase and isoaspartyl peptidase 1)
- NOC2L (NOC2 like nucleolar associated transcriptional repressor)
- BATF (basic leucine zipper ATF-like transcription factor)
- CDHR1 (cadherin related family member 1)
- EPS15 (epidermal growth factor receptor pathway substrate 15)
- UTP25 (UTP25 small subunit processome component)
- UBQLN2 (ubiquilin 2)
- METTL4 (methyltransferase 4, N6-adenosine)
- DBH (dopamine beta-hydroxylase)
- KCND3 (potassium voltage-gated channel subfamily D member 3)
- DSG2 (desmoglein 2)
- CD81 (CD81 molecule)
- ERLIN1 (ER lipid raft associated 1)
- ANKRD12 (ankyrin repeat domain 12)
- ERGIC3 (ERGIC and golgi 3)
- EIF4E2 (eukaryotic translation initiation factor 4E family member 2)
- ATP6V1E1 (ATPase H+ transporting V1 subunit E1)
- EFNA3 (ephrin A3)
- BNC2 (basonuclin zinc finger protein 2)
- FN1 (fibronectin 1)
- DCUN1D4 (defective in cullin neddylation 1 domain containing 4)
- RPAP1 (RNA polymerase II associated protein 1)
- AURKA (aurora kinase A)
- APEH (acylaminoacyl-peptide hydrolase)
- LOXL1 (lysyl oxidase like 1)
- KLHL21 (kelch like family member 21)
- PTK2B (protein tyrosine kinase 2 beta)
- PCCB (propionyl-CoA carboxylase subunit beta)
- NREP (neuronal regeneration related protein)
- SZRD1 (SUZ RNA binding domain containing 1)
- BGN (biglycan)
- CNMD (chondromodulin)
- CPNE6 (copine 6)
- RNF34 (ring finger protein 34)
- TBPL1 (TATA-box binding protein like 1)
- LAMA3 (laminin subunit alpha 3)
- EMILIN1 (elastin microfibril interfacer 1)
- MAIP1 (matrix AAA peptidase interacting protein 1)
- SYNGR3 (synaptogyrin 3)
- HSPH1 (heat shock protein family H (Hsp110) member 1)
- BCAN (brevican)
- MBNL2 (muscleblind like splicing regulator 2)
- NGRN (neugrin, neurite outgrowth associated)
- AMZ2 (archaelysin family metallopeptidase 2)
- ANXA2P1 (annexin A2 pseudogene 1)
- XK (X-linked Kx blood group antigen, Kell and VPS13A binding protein)
- B3GALT1 (beta-1,3-galactosyltransferase 1)
- ZNF586 (zinc finger protein 586)
- EP300 (EP300 lysine acetyltransferase)
- AGO2 (argonaute RISC catalytic component 2)
- TMEM258 (transmembrane protein 258)
- ALDOB (aldolase, fructose-bisphosphate B)
- ANKRA2 (ankyrin repeat family A member 2)
- IGHM (immunoglobulin heavy constant mu)
- ESR1 (estrogen receptor 1)
- MACROH2A1 (macroH2A.1 histone)
- DICER1 (dicer 1, ribonuclease III)
- HSP90B1 (heat shock protein 90 beta family member 1)
- SMC1A (structural maintenance of chromosomes 1A)
- AIMP2 (aminoacyl tRNA synthetase complex interacting multifunctional protein 2)
- AGRN (agrin)
- PKP3 (plakophilin 3)
- LYRM1 (LYR motif containing 1)
- AKAP9 (A-kinase anchoring protein 9)

Down-regulated or lower (74):
- KIF3B (kinesin family member 3B)
- PDE4DIP (phosphodiesterase 4D interacting protein)
- QTGAL (queuosine-tRNA galactosyltransferase)
- COCH (cochlin)
- CD63 (CD63 molecule)
- CHKB (choline kinase beta)
- CALM1 (calmodulin 1)
- BMAL1 (basic helix-loop-helix ARNT like 1)
- ADAMTS7 (ADAM metallopeptidase with thrombospondin type 1 motif 7)
- ANAPC5 (anaphase promoting complex subunit 5)
- IDH2 (isocitrate dehydrogenase (NADP(+)) 2)
- IFT74 (intraflagellar transport 74)
- MPP3 (MAGUK p55 scaffold protein 3)
- HOXB8 (homeobox B8)
- ETF1 (eukaryotic translation termination factor 1)
- SPAG7 (sperm associated antigen 7)
- GPD2 (glycerol-3-phosphate dehydrogenase 2)
- EYA2 (EYA transcriptional coactivator and phosphatase 2)
- CD163 (CD163 molecule)
- DEFB1 (defensin beta 1)
- KIAA0509
- PLCB3 (phospholipase C beta 3)
- BLOC1S1 (biogenesis of lysosomal organelles complex 1 subunit 1)
- OR10J1 (olfactory receptor family 10 subfamily J member 1)
- RADX (RPA1 related single stranded DNA binding protein, X-linked)
- GM2A (ganglioside GM2 activator)
- CCL18 (C-C motif chemokine ligand 18)
- COPS8 (COP9 signalosome subunit 8)
- ENPP1 (ectonucleotide pyrophosphatase/phosphodiesterase 1)
- ATP6V0A1 (ATPase H+ transporting V0 subunit a1)
- AKAP13 (A-kinase anchoring protein 13)
- TRIM13 (tripartite motif containing 13)
- HLA-DRA (major histocompatibility complex, class II, DR alpha)
- DCP1A (decapping mRNA 1A)
- CCNC (cyclin C)
- KRT10 (keratin 10)
- ADD3 (adducin 3)
- COX7A2 (cytochrome c oxidase subunit 7A2)
- ASPN (asporin)
- ADGRG1 (adhesion G protein-coupled receptor G1)
- TMEM230 (transmembrane protein 230)
- COPS7B (COP9 signalosome subunit 7B)
- OXCT1 (3-oxoacid CoA-transferase 1)
- FMO2 (flavin containing dimethylaniline monoxygenase 2)
- FBXO21 (F-box protein 21)
- IGFBP1 (insulin like growth factor binding protein 1)
- CDC14B (cell division cycle 14B)
- FTSJ1 (FtsJ RNA 2'-O-methyltransferase 1)
- ABCE1 (ATP binding cassette subfamily E member 1)
- HFE (homeostatic iron regulator)
- CD164 (CD164 molecule)
- DUSP7 (dual specificity phosphatase 7)
- DYNC1LI2 (dynein cytoplasmic 1 light intermediate chain 2)
- ALDH3B1 (aldehyde dehydrogenase 3 family member B1)
- CORO1A (coronin 1A)
- HBB (hemoglobin subunit beta)
- KCNA2 (potassium voltage-gated channel subfamily A member 2)
- CHML (CHM like Rab escort protein)
- SYNRG (synergin gamma)
- S100A13 (S100 calcium binding protein A13)
- IGHM (immunoglobulin heavy constant mu)
- KLK13 (kallikrein related peptidase 13)
- FERMT2 (FERM domain containing kindlin 2)
- CCDC40 (coiled-coil domain 40 molecular ruler complex subunit)
- CCR1 (C-C motif chemokine receptor 1)
- NR2E3 (nuclear receptor subfamily 2 group E member 3)
- CPSF7 (cleavage and polyadenylation specific factor 7)
- CCDC33 (coiled-coil domain containing 33)
- ZNF451 (zinc finger protein 451)
- APMAP (adipocyte plasma membrane associated protein)
- CTNNA1 (catenin alpha 1)
- ARHGAP33 (Rho GTPase activating protein 33)
- CALU (calumenin)
- ANK1 (ankyrin 1)

Set: CPC018 MCF7 6H-pifithrin- ?-10.0
